Organism: Homo sapiens
Source: Enrichr library LINCS L1000 Chem Pert Consensus Sigs
Set type: genes differentially expressed after treatment with a drug or compound
Resource: https://maayanlab.cloud/sigcom-lincs/#/Download

Up-regulated or higher (244):
PTPRCAP COXFA4 POSTN SLC19A2 INPP1 HTATIP2 MET EGR1 CD69 TPSAB1 TXLNA FOSL2 BTG2 IDO1 CCL18 RND3 LAMB3 PFKM SFN GZMA CADM1 MEIS1 NEU1 COCH CXCL13
HSPB8 TUBA4A IARS2 MYH2 ABCB1 APOBEC3G TRIAP1 BLCAP TNFRSF10B LAMA5 S100A11 PLN TIGAR PRPF40A PDCD6 FDXR TOB1 CLDN1 ECM1 ZNF337 KRT18 PMEPA1 CAPN1 WDR26 IL10RA
SESN1 IGHMBP2 MITF PON2 DDB2 AP1G2 RIN2 WIF1 ANXA3 LIMK2 PLK2 PPP1R3C ZDHHC11 MMP10 COL4A5 TUSC3 MAF GOLGA8A RARRES2 HOXA10 CXCL9 ABCB6 ZNF12 TXNDC9 ITGA3
EPS8L2 FAS BASP1 EAPP NAT1 APOBEC3C CXCL11 PXDC1 TTC39A SLC14A1 GLS2 DUSP14 SMPDL3A TOM1L1 AMIGO2 PTP4A3 JCHAIN ATP1A2 SIK1 RALGDS ORMDL2 TSPYL2 SPATA20 RAMP1 KRT17
PROCR SUN1 SERPING1 CDH1 CDKN2A SCUBE2 TFPI2 LAMC2 PER3 RNF43 TGIF1 TM4SF1 SVIL TIMM8B ACADVL SC5D CCND2 LMNA GCHFR PLXNB2 MAP7 CD46 ALOX5 RPS27L RPS6KA1
E2F2 GADD45A DUSP3 TPSB2 ZBTB20 SLC38A1 DEGS1 GALNT11 KLHL41 KRT7 PDLIM4 DSP GZMK PERP NEFH SLC16A4 RIT1 KRT8 BTG3 CYB5R1 TAP1 SLC30A1 SLFN12 TGM2 ANKRA2
BANK1 CCNG2 FLRT3 PRKCQ TRIM22 CCN1 ODC1 DUSP5 ZBTB18 GSTT1 DACH1 HGF KRT19 ADAMTS1 ZMAT3 TBK1 TMEM185B TRIM29 ZMYM2 DUSP2 RGS2 CCL19 CYTL1 RLN2 ATF3
CKM PCNA ZFP36L1 MICALL2 S100A10 NAXD NKG7 BEX4 PAGE4 GEM KRT5 SUGCT VAMP8 AEN GATA2 LRP10 PDCD10 FAM50B NR4A2 TUBB6 AHNAK2 AREG HPGD CHMP4A PRP4K
NINL PSMA6 FUCA1 ANXA4 ENO3 GZMB ST6GALNAC2 CDKN1A EPHA2 TBX3 COQ8A TM7SF2 NPTN SLC20A1 MTMR1 CCNL2 DENND2D STK26 BCHE QPCT ZBED2 FERMT1 TTN SCPEP1 CLU
TSPAN4 COL4A3 CD9 CTSC KLRK1 RAB38 RAD51C MICALL1 KIAA0232 HLA-DQB1 CDC42EP3 TDG APMAP MRPS16 MIOS DES LUM STOM GSAP

Down-regulated or lower (246):
INSR LDB2 ADRA2A GLUL SLC16A1 EFEMP1 PLK1 TMED9 PLIN2 SLC6A14 PROM1 SPAG5 PPARG LAMP5 F13A1 DLST CA12 IQGAP2 RPL14 COL9A3 TFCP2L1 NRN1 ZNF264 NID2 ADD3
NMU LMO4 ZNF91 DLK1 GAL FABP5 ZNF586 SERINC5 AK4 SLC17A5 TMT1A MGP FN1 A2M DPYD ITGA6 IGFBP5 MECOM RHOBTB3 ANXA6 FCGBP SOBP SLC7A11 BEX1 HSD11B2
EIF5A TCN1 MEOX2 PHGDH ELANE MKI67 MYBL2 PLXND1 PCSK5 SPTBN1 BIRC5 GPHN CDK6 S100A7 OAZ1 PLBD1 KIF15 LOX FABP4 PRKCA CLEC11A CPT1A MEF2C TSPAN7 LIMA1
KLF2 CTDSP2 NRGN SERPINA5 HNRNPL PODXL LCN2 CAMK2N1 CXCL12 DNAJC7 PDGFD GNAQ PEG3 EIF2S3 CREB3L1 LTF FBLN5 LAMA4 MGLL ADM LYN ACOX2 LPL SOD2 SF3A2
SERPINA3 MAOB NTRK2 DOK5 MSX1 BSG RNASE2 PTBP1 CLINT1 MUC5B FSCN1 RNASET2 AQP4 BCAT1 IGF2BP3 C4BPA APBB2 NCALD SEC63 XYLT1 TFF3 TCF4 CXCL1 AQP9 PEBP1
CTTN VAT1 EIF4EBP1 TPM4 CD99 AKAP12 OLFM4 CANX PIGR SERPINB3 MTUS1 NUSAP1 F2R PCSK6 IL6ST ANG MAN1A1 GMDS IL1RN PLIN3 KIF20A HMGB2 CFD IGFBP2 CNN3
ANO1 LYZ UBE2S PLAC8 SSR3 SERPINB4 CDK14 CDC20 MARCKS ANXA10 TF CA2 GPX4 EIF3K CDCA3 CIAO3 DEFA4 SNAP25 ANO10 CYBA DHRS3 ANP32E AKR1B10 NREP YWHAH
ATP5F1D SPINK5 SERPINB9 ZEB1 F2RL1 LSM5 BST1 STAR RCAN1 AHNAK RPL36 PTX3 FABP7 GPATCH8 TPX2 GALNT6 TFPI KIF14 PCK1 ELMO1 RNF130 DAPK1 RGS4 SCG2 CTSG
FAM171A1 EPS8 MUC5AC CREB3L2 ASPM AP3B1 CASP2 CEMIP MCM4 CLDN8 HMOX1 GALNT12 HEY1 CD36 PRC1 KLF6 LPAR1 PPP1R13B NMT2 VSNL1 CXCL8 CCNA2 PRTN3 NQO2 LMO2
SCNN1B HMG20B PSAT1 GATM THBS2 NDUFS7 TIMM9 GPC3 CHP1 VWF CRK RGS10 AHCYL2 CD93 DKK1 ASAP1 RAPGEF5 LMNB1 FOXM1 GTSE1 AMD1

Gene list: Aflatoxin-B1
